# GSE135705 5 V 1 CORTICOSTERONE MOUSE

Organism: Mus musculus
Source: Enrichr library RummaGEO DrugPerturbations 2025
Set type: genes differentially expressed after treatment with a drug or compound
Resource: https://rummageo.com/

Up-regulated or higher (109):
- Acp6 (acid phosphatase 6, lysophosphatidic)
- Aif1 (allograft inflammatory factor 1)
- Alox5ap (arachidonate 5-lipoxygenase activating protein)
- Arhgap45 (Rho GTPase activating protein 45)
- Bank1 (B cell scaffold protein with ankyrin repeats 1)
- Batf (basic leucine zipper transcription factor, ATF-like)
- Btk (Bruton agammaglobulinemia tyrosine kinase)
- Btnl2 (butyrophilin-like 2)
- C1qa (complement component 1, q subcomponent, alpha polypeptide)
- C1qb (complement component 1, q subcomponent, beta polypeptide)
- C1qc (complement component 1, q subcomponent, C chain)
- C3ar1 (complement component 3a receptor 1)
- C5ar1 (complement component 5a receptor 1)
- C6 (complement component 6)
- Cadm3 (cell adhesion molecule 3)
- Ccl24 (C-C motif chemokine ligand 24)
- Ccr2 (C-C motif chemokine receptor 2)
- Cd180 (CD180 antigen)
- Cd200r1 (CD200 receptor 1)
- Cd300a (CD300A molecule)
- Cd37 (CD37 antigen)
- Cd52 (CD52 antigen)
- Cd53 (CD53 antigen)
- Cd68 (CD68 antigen)
- Cd74 (CD74 antigen (invariant polypeptide of major histocompatibility complex, class II antigen-associated))
- Cd83 (CD83 antigen)
- Cela1 (chymotrypsin-like elastase family, member 1)
- Cfp (complement factor properdin)
- Ciita (class II transactivator)
- Clec5a (C-type lectin domain family 5, member a)
- Clec7a (C-type lectin domain family 7, member a)
- Clvs1 (clavesin 1)
- Coro1a (coronin, actin binding protein 1A)
- Ctsc (cathepsin C)
- Ctse (cathepsin E)
- Ctss (cathepsin S)
- Cybb (cytochrome b-245, beta polypeptide)
- Cyth4 (cytohesin 4)
- Dok2 (docking protein 2)
- Duox2 (dual oxidase 2)
- Ednrb (endothelin receptor type B)
- Etv3l (ets variant 3-like)
- Evi2a (ecotropic viral integration site 2a)
- F13a1 (coagulation factor XIII, A1 subunit)
- Fcer1g (Fc receptor, IgE, high affinity I, gamma polypeptide)
- FCGR1A
- Fcrl2 (Fc receptor like 2)
- Folr2 (folate receptor beta)
- Fxyd5 (FXYD domain-containing ion transport regulator 5)
- Gapt (Grb2-binding adaptor, transmembrane)
- Havcr2 (hepatitis A virus cellular receptor 2)
- Hk3 (hexokinase 3)
- HLA-DMA
- HLA-DOB
- HLA-DQA1
- Il10ra (interleukin 10 receptor, alpha)
- Il1b (interleukin 1 beta)
- Inpp5d (inositol polyphosphate-5-phosphatase D)
- Itgb2 (integrin beta 2)
- Kcnk5 (potassium channel, subfamily K, member 5)
- Klhl6 (kelch-like 6)
- Laptm5 (lysosomal-associated protein transmembrane 5)
- Lsp1 (lymphocyte specific 1)
- Ly86 (lymphocyte antigen 86)
- Lyn (Lyn proto-oncogene, Src family tyrosine kinase)
- Mrc1 (mannose receptor, C type 1)
- Ms4a4a (membrane-spanning 4-domains, subfamily A, member 4A)
- Ms4a7 (membrane-spanning 4-domains, subfamily A, member 7)
- Msr1 (macrophage scavenger receptor 1)
- Myo1f (myosin IF)
- Myo1g (myosin IG)
- Naaa (N-acylethanolamine acid amidase)
- Ncf2 (neutrophil cytosolic factor 2)
- Nckap1l (NCK associated protein 1 like)
- Nrros (negative regulator of reactive oxygen species)
- Otulinl (OTU deubiquitinase with linear linkage specificity like)
- Pcdh18 (protocadherin 18)
- Pde7b (phosphodiesterase 7B)
- Pf4 (platelet factor 4)
- Pigz (phosphatidylinositol glycan anchor biosynthesis, class Z)
- Pld4 (phospholipase D family member 4)
- Plek (pleckstrin)
- Pltp (phospholipid transfer protein)
- Plxnb3 (plexin B3)
- Rbp4 (retinol binding protein 4, plasma)
- Rac2 (Rac family small GTPase 2)
- Rassf4 (Ras association (RalGDS/AF-6) domain family member 4)
- Rnase6 (ribonuclease, RNase A family, 6)
- Samd9l (sterile alpha motif domain containing 9-like)
- Scrn1 (secernin 1)
- Selplg (selectin, platelet (p-selectin) ligand)
- Sla2 (Src-like-adaptor 2)
- Slamf8 (SLAM family member 8)
- Slc11a1 (solute carrier family 11 (proton-coupled divalent metal ion transporters), member 1)
- Snrpa (small nuclear ribonucleoprotein polypeptide A)
- Spi1 (Spi-1 proto-oncogene)
- Srgn (serglycin)
- St8sia4 (ST8 alpha-N-acetyl-neuraminide alpha-2,8-sialyltransferase 4)
- Stac2 (SH3 and cysteine rich domain 2)
- Syt16 (synaptotagmin XVI)
- Themis2 (thymocyte selection associated family member 2)
- Tifab (TRAF-interacting protein with forkhead-associated domain, family member B)
- Tmem37 (transmembrane protein 37)
- Tmt1b (thiol methyltransferase 1B)
- Lcp1 (lymphocyte cytosolic protein 1)
- Trh (thyrotropin releasing hormone)
- Tyrobp (TYRO protein tyrosine kinase binding protein)
- Vav1 (vav guanine nucleotide exchange factor 1)
- Vim (vimentin)

Down-regulated or lower (16):
Ago4, C1ql1, Clstn2, Cry1, Dmc1, Gjb5, Gna14, Hpgds, Il12rb2, Kcnj16, Myoc, Plpp4, Sema3d, Slc4a10, Snn, Wnt3

Study: GSE135705
